Organism: Homo sapiens
Source: Harmonizome dataset Tahoe Therapeutics Tahoe 100M Perturbation Atlas
Set type: drug perturbation
Association: gene-drug perturbation associations by differential expression of gene following drug perturbation
Measurement: gene expression by RNA-seq

Increased expression (100):
PTMA, SLC12A2, HSP90AA1, HSP90B1, MUC6, FTH1, LOC102724023, PABPC1, HSP90AB1, AREG, TXNIP, HSPD1, RPS6, RNF145, GAPDH, EEF2, GOLGA4, LGR4, CENPF, B2M, RPL3, EREG, PDIA3, NPM1, VEGFA,
P4HB, DSTN, RPS12, MUC13, YBX1, ENO1, ATP2B1, P4HA1, WAC, EPCAM, PTBP3, WDR45B, PCBP2, FAM120A, FOS, MYO1E, TNFRSF21, HERPUD1, ANXA1, TPD52, DNAJC5, TFG, UBC, LDHA, BCLAF1,
TRIM2, EPS8, RPS2, RPS8, BRD2, MACC1, TGFBR3, COPA, RAB7A, PPIG, RPL21, PIGR, PFN1, PPDPF, CCNL1, ATF3, KMT2E, KTN1, FOSB, ATF4, RPL8, RBPJ, RPLP0, RAB3GAP1, ERC2,
ELF3, GFPT1, KDELR1, NOP58, SRRM1, PA2G4, GPBP1, ETS2, CRIM1, ARIH1, CALR, HSPA9, ZFP36L1, TMF1, CTNNB1, CSDE1, SEC23A, PELI1, RAB11FIP1, CYP51A1, KLF6, YBX3, NUP58, HILPDA, LGALS3

Decreased expression (100):
CEMIP NPSR1 ASPH ONECUT3 NALF1 FLNB AGAP1 AHNAK ANTXR2 CD55 GRIN2B ITGA2 SMYD3 TPT1 PRELID2 TMSB10 FAT1 GREB1L GPRC5A GMDS SLC35F3 LAMA4 ANXA2 PDE4D FHIT
SPTBN1 PTPRK CEACAM5 DENND1A PITPNC1 DIAPH2 IMMP2L RAD51B VCL TNS4 LPP BACE2 FERMT1 MAML3 EGFR RNF217 RNF43 ATXN1 ZBTB20 EHBP1 TRIO PTPRB CYP3A5 CCSER1 MPRIP
TAS2R14 PARP4 MAML2 BAZ2B MGAT5 PSD3 GBE1 RPS24 ST3GAL1 TBC1D22A HNRNPA2B1 PATJ TBC1D5 KDM4C EXOC4 LRBA RIN2 ACTN4 SBF2 APBB2 IER3 MBD5 KRT8 PTPRR THSD4
ACTG1 RPL35A SAMD5 FUT8 SLC7A11 ITGA6 LRCH1 NPAS2 SERPINB1 ANK3 MSI2 SAMD4A DCBLD2 PRSS3 BCKDHB RPL38 PTK2 MYH9 SLCO1B3 S100P CDCP1 LAMC2 GPR39 DYNC1H1 TPM4

Gene set: APTO-253_LS 180
APTO-253 perturbation in LS 180 cell line (Tahoe Therapeutics)
